Organism: Homo sapiens
Source: Harmonizome dataset Carcinogenome Chemical Perturbation Carcinogenicity Signatures
Set type: small molecule perturbation
Association: gene-small molecule perturbation associations by differential expression of gene following small molecule perturbation
Measurement: gene expression by L1000 assay

Increased expression (6):
PPOX, MAST2, SRC, KLHL21, CZIB, RHOBTB1

Decreased expression (8):
- MT1X (metallothionein 1X)
- BIRC2 (baculoviral IAP repeat containing 2)
- EIF5 (eukaryotic translation initiation factor 5)
- TM9SF3 (transmembrane 9 superfamily member 3)
- CXADR (CXADR cell adhesion molecule)
- CMTM6 (CKLF like MARVEL transmembrane domain containing 6)
- SPANXA1 (sperm protein associated with the nucleus, X-linked, family member A1)
- ID3 (inhibitor of DNA binding 3)

Gene set: CRCGN015_HEPG2_48H:M12
methylhydrazine sulfate 11.2 um perturbation at 48 h in HEPG2 (Carcinogenome)
